Gene set: CPC006 A375 24H-emetine dihydrochloride hydrate (74)-0.63
Species: Homo sapiens
Database: Enrichr library LINCS L1000 Chem Pert
Set type: genes differentially expressed after treatment with a drug or compound
Resource: https://clue.io/

Up-regulated or higher (48):
- SMNDC1 (survival motor neuron domain containing 1)
- HOMER2 (homer scaffold protein 2)
- AKT1 (AKT serine/threonine kinase 1)
- ENDOU (endonuclease, poly(U) specific)
- ARHGEF17 (Rho guanine nucleotide exchange factor 17)
- CXCR3 (C-X-C motif chemokine receptor 3)
- BRD3OS (BRD3 opposite strand)
- OR1D2 (olfactory receptor family 1 subfamily D member 2)
- ZNF84 (zinc finger protein 84)
- IGFBP6 (insulin like growth factor binding protein 6)
- NPR1 (natriuretic peptide receptor 1)
- ZNF93 (zinc finger protein 93)
- NR0B2 (nuclear receptor subfamily 0 group B member 2)
- ZP2 (zona pellucida glycoprotein 2)
- ZZZ3 (zinc finger ZZ-type containing 3)
- ZZEF1 (zinc finger ZZ-type and EF-hand domain containing 1)
- LPGAT1 (lysophosphatidylglycerol acyltransferase 1)
- CYB561 (cytochrome b561)
- BHLHE40 (basic helix-loop-helix family member e40)
- AQP1 (aquaporin 1 (Colton blood group))
- NR0B1 (nuclear receptor subfamily 0 group B member 1)
- CERS4 (ceramide synthase 4)
- KRT84 (keratin 84)
- TANC2 (tetratricopeptide repeat, ankyrin repeat and coiled-coil containing 2)
- UBQLN2 (ubiquilin 2)
- SPICE1 (spindle and centriole associated protein 1)
- TMT1A (thiol methyltransferase 1A)
- ZRSR2 (zinc finger CCCH-type, RNA binding motif and serine/arginine rich 2)
- EIF1AX (eukaryotic translation initiation factor 1A X-linked)
- POLR1HASP (POLR1H antisense, pseudogene)
- ABCA5 (ATP binding cassette subfamily A member 5)
- GGT1 (gamma-glutamyltransferase 1)
- SPEN (spen family transcriptional repressor)
- ZNF839 (zinc finger protein 839)
- ATXN2L (ataxin 2 like)
- ADCY2 (adenylate cyclase 2)
- SIGLEC8 (sialic acid binding Ig like lectin 8)
- TCERG1 (transcription elongation regulator 1)
- AP2S1 (adaptor related protein complex 2 subunit sigma 1)
- CAPG (capping actin protein, gelsolin like)
- HLA-DRB4 (major histocompatibility complex, class II, DR beta 4)
- JPT2 (Jupiter microtubule associated homolog 2)
- ATP2A3 (ATPase sarcoplasmic/endoplasmic reticulum Ca2+ transporting 3)
- ADSL (adenylosuccinate lyase)
- BAP1 (BRCA1 associated deubiquitinase 1)
- ZNRF4 (zinc and ring finger 4)
- BAIAP2 (BAR/IMD domain containing adaptor protein 2)
- PTMA (prothymosin alpha)

Down-regulated or lower (111):
- GNRHR (gonadotropin releasing hormone receptor)
- FLJ11292
- PMM2 (phosphomannomutase 2)
- CENPC (centromere protein C)
- MACF1 (microtubule actin crosslinking factor 1)
- CRY2 (cryptochrome circadian regulator 2)
- POU4F2 (POU class 4 homeobox 2)
- ITGAE (integrin subunit alpha E)
- COLGALT2 (collagen beta(1-O)galactosyltransferase 2)
- EML3 (EMAP like 3)
- RADX (RPA1 related single stranded DNA binding protein, X-linked)
- COPB2 (coat protein complex I subunit beta 2)
- YTHDF1 (YTH N6-methyladenosine RNA binding protein F1)
- PIN1 (peptidylprolyl cis/trans isomerase, NIMA-interacting 1)
- ATP8B2 (ATPase phospholipid transporting 8B2)
- ATP5MG (ATP synthase membrane subunit g)
- CLEC7A (C-type lectin domain containing 7A)
- GNAQ (G protein subunit alpha q)
- EBP (EBP cholestenol delta-isomerase)
- GAB2 (GRB2 associated binding protein 2)
- C2orf68 (chromosome 2 open reading frame 68)
- PUF60 (poly(U) binding splicing factor 60)
- EIF5A (eukaryotic translation initiation factor 5A)
- CHEK2 (checkpoint kinase 2)
- EFR3B (EFR3 homolog B)
- CNPY2 (canopy FGF signaling regulator 2)
- NRXN2 (neurexin 2)
- CLCN4 (Cl-/H+ antiporter 4)
- ELP4 (elongator acetyltransferase complex subunit 4)
- DLD (dihydrolipoamide dehydrogenase)
- EVA1B (eva-1 homolog B)
- FRS2 (fibroblast growth factor receptor substrate 2)
- DENR (density regulated re-initiation and release factor)
- FAM135A (family with sequence similarity 135 member A)
- EHBP1 (EH domain binding protein 1)
- IFNA14 (interferon alpha 14)
- DFFB (DNA fragmentation factor subunit beta)
- DUSP26 (dual specificity phosphatase 26)
- DCK (deoxycytidine kinase)
- BLCAP (BLCAP apoptosis inducing factor)
- CPA2 (carboxypeptidase A2)
- CHL1 (cell adhesion molecule L1 like)
- LINC00574 (long independently transcribed non-coding RNA 574)
- TRIM2 (tripartite motif containing 2)
- CNTFR (ciliary neurotrophic factor receptor)
- AIMP1 (aminoacyl tRNA synthetase complex interacting multifunctional protein 1)
- MELK (maternal embryonic leucine zipper kinase)
- EZR (ezrin)
- DHRS7B (dehydrogenase/reductase 7B)
- KAZALD1 (Kazal type serine peptidase inhibitor domain 1)
- CASQ2 (calsequestrin 2)
- NAV2 (neuron navigator 2)
- TIMCC (TIM double twin CX3C motif chaperone)
- PPP1R7 (protein phosphatase 1 regulatory subunit 7)
- RPL23AP7 (ribosomal protein L23a pseudogene 7)
- FBXO24 (F-box protein 24)
- EPAS1 (endothelial PAS domain protein 1)
- ABCF3 (ATP binding cassette subfamily F member 3)
- IQGAP1 (IQ motif containing GTPase activating protein 1)
- MAN2B1 (mannosidase alpha class 2B member 1)
- RFNG (RFNG O-fucosylpeptide 3-beta-N-acetylglucosaminyltransferase)
- CNTLN (centlein)
- C1orf56 (chromosome 1 open reading frame 56)
- SUGCT (succinyl-CoA:glutarate-CoA transferase)
- CRKL (CRK like proto-oncogene, adaptor protein)
- DNPH1 (2'-deoxynucleoside 5'-phosphate N-hydrolase 1)
- TMEM259 (transmembrane protein 259)
- GHR (growth hormone receptor)
- RRN3 (RNA polymerase I transcription factor RRN3)
- DLK2 (delta like non-canonical Notch ligand 2)
- HRH3 (histamine receptor H3)
- NT5DC2 (5'-nucleotidase domain containing 2)
- MAPKAPK5-AS1 (MAPKAPK5 antisense RNA 1)
- ASAP3 (ArfGAP with SH3 domain, ankyrin repeat and PH domain 3)
- IFNA16 (interferon alpha 16)
- CALR (calreticulin)
- PEBP1 (phosphatidylethanolamine binding protein 1)
- COL10A1 (collagen type X alpha 1 chain)
- DAG1 (dystroglycan 1)
- KCNN2 (potassium calcium-activated channel subfamily N member 2)
- APC2 (APC regulator of Wnt signaling pathway 2)
- ABCB9 (ATP binding cassette subfamily B member 9)
- POU4F3 (POU class 4 homeobox 3)
- THRA (thyroid hormone receptor alpha)
- IMPG2 (interphotoreceptor matrix proteoglycan 2)
- AKAP7 (A-kinase anchoring protein 7)
- BCAP29 (B cell receptor associated protein 29)
- COX7C (cytochrome c oxidase subunit 7C)
- FGFR3 (fibroblast growth factor receptor 3)
- ITSN1 (intersectin 1)
- ADI1 (acireductone dioxygenase 1)
- CLN3 (CLN3 lysosomal/endosomal transmembrane protein, battenin)
- AKTIP (AKT interacting protein)
- CAPN1 (calpain 1)
- IL17RC (interleukin 17 receptor C)
- BATF (basic leucine zipper ATF-like transcription factor)
- SCP2 (sterol carrier protein 2)
- SLC35B1 (solute carrier family 35 member B1)
- C2CD2L (C2CD2 like)
- ABCF2 (ATP binding cassette subfamily F member 2)
- NPRL3 (NPR3 like, GATOR1 complex subunit)
- ZNF451 (zinc finger protein 451)
- GSDME (gasdermin E)
- FOXO3 (forkhead box O3)
- GABPB1 (GA binding protein transcription factor subunit beta 1)
- KDSR (3-ketodihydrosphingosine reductase)
- INSL6 (insulin like 6)
- OSER1 (oxidative stress responsive serine rich 1)
- C19orf53 (chromosome 19 open reading frame 53)
- DBNDD1 (dysbindin domain containing 1)
- KIFBP (kinesin family binding protein)
